Organism: Homo sapiens
Source: Harmonizome dataset CM4AI KOLF21J CRISPRi Gene Perturbation Atlas
Set type: gene perturbation
Association: gene-gene perturbation associations by differential expression of gene A following perturbation of gene B
Measurement: gene expression by RNA-seq

Increased expression (236):
OR2A5, ACRBP, SPINK9, NRG1, KIF19, MROH5, PRODH, NOXA1, VCX3B, ITK, CCDC121, TSKS, KLHL1, SF1, COXFA4L2, ZNF804A, SERF1A, C20orf204, CA4, LOXHD1, CFH, BRINP3, LOC102723564, ADAMTSL2, GPR52,
SCG2, PROKR1, CDH4, KATNA1, UCN, SLC6A1, TAS2R31, ZNF98, TMPRSS11E, CD274, CD96, CCDC63, PDE6A, NYAP2, C3orf22, PRPF31, ANKRD34A, LRCH4, KCNJ8, PDE7B, GPR22, WNK1, SLC22A13, GFAP, LRG1,
KMT2C, SLC30A7, OPRL1, SHC2, SCN2A, PDCD2L, ZNF467, TNK1, CNTNAP2, OSGIN1, SLC9C2, ARHGEF15, OR2AG1, TLX3, TSGA10IP, BORCS8, STYXL2, NECTIN4, PHF24, SLC7A13, ARX, YPEL4, GPX5, SPATA31C1, PROX2,
TMEM40, CBARP, MYOCOS, CATSPERH, CIMIP2C, SPEGNB, CIMAP1C, ZNF593OS, H2BC12L, IHO1, CCDC197, CFAP141, DNAAF8, GK3, BDKRB1, GCSAM, ULBP3, CATSPERD, MEOX2, GOLGA6L4, SCN10A, IL31RA, LRP10, TMEM179, C5orf58,
PCDHB11, PCDHA5, HAP1, SLC9A2, GATA3, RNF183, ABCB11, COX8C, LGSN, PHTF1, LRRC71, STARD6, RBM46, ORC2, MYOT, ISM2, TMEM187, ERICH6B, WFDC1, PINK1, CDH15, EMP1, SHISA8, MUC17, VWA3A,
KISS1, HOPX, BPIFB1, LRRIQ3, GCOM1, ESAM, ABCG8, RBMXL1, RGS11, DNAH10, OPRK1, UBQLN3, C11orf96, CYP2C18, CTAGE9, ALS2CL, P2RX1, ITGB2, KCNA1, KCNA2, MEIS2, IL26, PLA2G5, TEX29, ZPBP,
ZNF835, TMEM163, BHLHA15, NMBR, TCAP, OR4D1, RGS8, ITGB3, SLC17A8, EPHA3, SCNN1D, ACSBG2, SIGLEC11, CDH17, USP6NL, IP6K3, DMRTB1, NPAS4, HMX1, CD8B, DUOXA1, SLC28A1, TGM6, NDUFAF7, ARGFX,
TIE1, FRMPD2, RAMP3, TPH1, PPP1R3C, ABRA, OTX1, CDCP2, HORMAD1, LOXL4, ZBED1, EPN3, AGR2, USP54, NTSR1, CD164L2, KIAA0930, OC90, PGM5, ABHD3, PSTPIP1, APOL3, DPYSL3, MT1M, CARNS1,
CARD9, MMP28, LPAR5, STOML1, ZFAT, RFC5, HMOX2, CCNL2, FBXL19, ORC1, CAMSAP2, RALGPS2, PREX2, SPG11, UTRN, TYW1, MBD5, STAG2, UNC13B, ANKRD61, BASP1, ZNF319, HBEGF, CCDC9, PDE4DIP,
PUSL1, C21orf58, SDHAF2, SLC39A3, DTX3L, FANCI, GLE1, CENPN, RGP1, ANKRD10, NOCT

Decreased expression (129):
ZNF287 AVPI1 HDHD3 MRPS10 ZNF599 SNAI1 KLHDC8B PGGHG PARP14 SHCBP1 CCDC167 CCDC172 ADAMTSL3 ABCC8 HAS2 CLPSL2 TNFRSF10B PCDHB3 ZNF311 KIF15 ZNF791 WDR24 CCDC39 ZNF799 MORN2
GOLIM4 SPAG1 MDFI IL17RD DCP1A TPST1 SGK2 ZNF615 SRSF5 MAPKAPK3 GLT8D2 C10orf88 S100A4 KNL1 FIZ1 DNAL1 ZMYM3 PDHA1 TEX261 MFSD1 NAT9 IL15 PCBP1 GDF11 WDR5
AARSD1 EXTL3 GBA2 CAPZB ZNF473 HYLS1 COASY SAAL1 SZT2 PEX13 DDB2 SMIM26 KLHL7 NDUFC2 CSMD2 REV1 GPR137 ST8SIA1 GABRA1 ARC MYO6 ZC3H11A FSD2 PRLR VMAC
FES PLAC1 PROM2 ARL9 ZNF112 TMEM97 SLC4A4 C1QL1 GPSM1 IPCEF1 SLC26A6 PSME3 GAS2 ACTA1 C1QTNF12 RSPH10B PRRT1 USP18 SP140L FKBPL ADCY10 TMEM253 LEKR1 GNMT SLC17A9
CISH ALOX12B FAM43B ZFP28 TPPP PAX5 TSHZ1 RPP38 ZNF711 LGALS9 GNRH1 LGR5 COA7 TNFAIP3 NME5 STAG1 CERCAM FNDC8 C19orf73 ELF4 BAIAP3 SACK1A CRIP1 PLCG2 BRD2
TOM1L2 HPS1 IMPA1 LRAT

Set: ERAP1
endoplasmic reticulum aminopeptidase 1. The protein encoded by this gene is an aminopeptidase involved in trimming HLA class I-binding precursors so that they can be presented on MHC class I molecules. The encoded protein acts as a monomer or as a heterodimer with ERAP2. This protein may also be involved in blood pressure regulation by inactivation of angiotensin II. Three transcript variants encoding two different isoforms have been found for this gene.[provided by RefSeq, Oct 2010] (NCBI Entrez Gene Database, 51752)
